Organism: Homo sapiens
Source: Harmonizome dataset Tahoe Therapeutics Tahoe 100M Perturbation Atlas
Set type: drug perturbation
Association: gene-drug perturbation associations by differential expression of gene following drug perturbation
Measurement: gene expression by RNA-seq

Increased expression (100):
- FTH1 (ferritin heavy chain 1)
- VEGFA (vascular endothelial growth factor A)
- KRT18 (keratin 18)
- MYH14 (myosin heavy chain 14)
- PABPC1 (poly(A) binding protein cytoplasmic 1)
- SRRM2 (serine/arginine repetitive matrix 2)
- SMAD3 (SMAD family member 3)
- PTMA (prothymosin alpha)
- KRT8 (keratin 8)
- SLC45A4 (solute carrier family 45 member 4)
- BAIAP2L1 (BAR/IMD domain containing adaptor protein 2 like 1)
- FRY (FRY microtubule binding protein)
- PPP1R15A (protein phosphatase 1 regulatory subunit 15A)
- B2M (beta-2-microglobulin)
- SLC2A1 (solute carrier family 2 member 1)
- ENO1 (enolase 1)
- ABTB2 (ankyrin repeat and BTB domain containing 2)
- LOC102724023 (glutamine amidotransferase class 1 domain containing 3B)
- EEF2 (eukaryotic translation elongation factor 2)
- CALR (calreticulin)
- BTG1 (BTG anti-proliferation factor 1)
- MYO18A (myosin XVIIIA)
- SNTB1 (syntrophin beta 1)
- LDHA (lactate dehydrogenase A)
- FTL (ferritin light chain)
- CTBP2 (C-terminal binding protein 2)
- LOC112694756 (uncharaterized LOC112694756)
- FAM13A (family with sequence similarity 13 member A)
- ATP1B1 (ATPase Na+/K+ transporting subunit beta 1)
- TMEM65 (transmembrane protein 65)
- B4GALT5 (beta-1,4-galactosyltransferase 5)
- MAL2 (mal, T cell differentiation protein 2)
- FNDC3B (fibronectin type III domain containing 3B)
- EPS8 (EGFR pathway substrate 8, signaling adaptor)
- PDIA6 (protein disulfide isomerase family A member 6)
- MGAT5 (alpha-1,6-mannosylglycoprotein 6-beta-N-acetylglucosaminyltransferase)
- GFPT1 (glutamine--fructose-6-phosphate transaminase 1)
- TJP2 (tight junction protein 2)
- ANXA2 (annexin A2)
- JUN (Jun proto-oncogene, AP-1 transcription factor subunit)
- PITPNC1 (phosphatidylinositol transfer protein cytoplasmic 1)
- GNPDA1 (glucosamine-6-phosphate deaminase 1)
- LAMA4 (laminin subunit alpha 4)
- GRB10 (growth factor receptor bound protein 10)
- BHLHE40 (basic helix-loop-helix family member e40)
- RAB7A (RAB7A, member RAS oncogene family)
- KDM3A (lysine demethylase 3A)
- EIF4B (eukaryotic translation initiation factor 4B)
- HECTD1 (HECT domain E3 ubiquitin protein ligase 1)
- ERRFI1 (ERBB receptor feedback inhibitor 1)
- KRT20 (keratin 20)
- SREBF2 (sterol regulatory element binding transcription factor 2)
- TPI1 (triosephosphate isomerase 1)
- WDR45B (WD repeat domain 45B)
- LMO7 (LIM domain 7)
- TOP1 (DNA topoisomerase I)
- MKNK2 (MAPK interacting serine/threonine kinase 2)
- CA12 (carbonic anhydrase 12)
- TNS1 (tensin 1)
- TMSB10 (thymosin beta 10)
- CRABP2 (cellular retinoic acid binding protein 2)
- LRRFIP1 (LRR binding FLII interacting protein 1)
- P4HB (prolyl 4-hydroxylase subunit beta)
- MLPH (melanophilin)
- HKDC1 (hexokinase domain containing 1)
- YBX1 (Y-box binding protein 1)
- ABCC3 (ATP binding cassette subfamily C member 3)
- GOLGA2 (golgin A2)
- CYP3A5 (cytochrome P450 family 3 subfamily A member 5)
- MARS1 (methionyl-tRNA synthetase 1)
- RHOA (ras homolog family member A)
- CCNY (cyclin Y)
- PTPRF (protein tyrosine phosphatase receptor type F)
- ARF4 (ARF GTPase 4)
- RSL1D1 (ribosomal L1 domain containing 1)
- FOS (Fos proto-oncogene, AP-1 transcription factor subunit)
- RPS3 (ribosomal protein S3)
- PTPRH (protein tyrosine phosphatase receptor type H)
- CARS1 (cysteinyl-tRNA synthetase 1)
- PPARG (peroxisome proliferator activated receptor gamma)
- RNF145 (ring finger protein 145)
- RBPJ (recombination signal binding protein for immunoglobulin kappa J region)
- KRT19 (keratin 19)
- NCOR2 (nuclear receptor corepressor 2)
- NECTIN2 (nectin cell adhesion molecule 2)
- ANKRD11 (ankyrin repeat domain 11)
- SARS1 (seryl-tRNA synthetase 1)
- SULT2B1 (sulfotransferase family 2B member 1)
- PDE10A (phosphodiesterase 10A)
- SEMA3B (semaphorin 3B)
- IRF1 (interferon regulatory factor 1)
- P4HA1 (prolyl 4-hydroxylase subunit alpha 1)
- RRBP1 (ribosome binding protein 1)
- AKAP12 (A-kinase anchoring protein 12)
- PRSS22 (serine protease 22)
- PLEC (plectin)
- PPARD (peroxisome proliferator activated receptor delta)
- SULF2 (sulfatase 2)
- ATP2B4 (ATPase plasma membrane Ca2+ transporting 4)
- SQSTM1 (sequestosome 1)

Decreased expression (100):
- SAMD12 (sterile alpha motif domain containing 12)
- HSP90B1 (heat shock protein 90 beta family member 1)
- RPS2 (ribosomal protein S2)
- TXNRD1 (thioredoxin reductase 1)
- ITPKC (inositol-trisphosphate 3-kinase C)
- EXT1 (exostosin glycosyltransferase 1)
- NFKBIZ (NFKB inhibitor zeta)
- ADARB1 (adenosine deaminase RNA specific B1)
- EIF4G2 (eukaryotic translation initiation factor 4 gamma 2)
- TRAPPC9 (trafficking protein particle complex subunit 9)
- IMMP2L (inner mitochondrial membrane peptidase subunit 2)
- NSMCE2 (NSE2 SUMO ligase component of SMC5/6 complex)
- TNFRSF21 (TNF receptor superfamily member 21)
- PDZD8 (PDZ domain containing 8)
- ASAP1 (ArfGAP with SH3 domain, ankyrin repeat and PH domain 1)
- PRKN (parkin RBR E3 ubiquitin protein ligase)
- ZBTB20 (zinc finger and BTB domain containing 20)
- PTK2 (protein tyrosine kinase 2)
- LRBA (LPS responsive beige-like anchor protein)
- NF1 (neurofibromin 1)
- METTL15 (methyltransferase 15, mitochondrial 12S rRNA N4-cytidine)
- RBM39 (RNA binding motif protein 39)
- DNAJC3 (DnaJ heat shock protein family (Hsp40) member C3)
- HSPA5 (heat shock protein family A (Hsp70) member 5)
- JMJD1C (jumonji domain containing 1C)
- FAM135A (family with sequence similarity 135 member A)
- SMYD3 (SET and MYND domain containing 3)
- MBNL1 (muscleblind like splicing regulator 1)
- NIPBL (NIPBL cohesin loading factor)
- MBD5 (methyl-CpG binding domain protein 5)
- CLTC (clathrin heavy chain)
- TEAD1 (TEA domain transcription factor 1)
- PHF20L1 (PHD finger protein 20 like 1)
- FAM91A1 (family with sequence similarity 91 member A1)
- STK24 (serine/threonine kinase 24)
- RPS12 (ribosomal protein S12)
- MYCBP2 (MYC binding protein 2)
- RPS24 (ribosomal protein S24)
- USP34 (ubiquitin specific peptidase 34)
- ZNF207 (zinc finger protein 207)
- YWHAZ (tyrosine 3-monooxygenase/tryptophan 5-monooxygenase activation protein zeta)
- RPS8 (ribosomal protein S8)
- IL6ST (interleukin 6 cytokine family signal transducer)
- ARHGEF12 (Rho guanine nucleotide exchange factor 12)
- GAPDH (glyceraldehyde-3-phosphate dehydrogenase)
- WNK1 (WNK lysine deficient protein kinase 1)
- RPL7 (ribosomal protein L7)
- WWC1 (WW and C2 domain containing 1)
- NPM1 (nucleophosmin 1)
- PKP4 (plakophilin 4)
- RPLP1 (ribosomal protein lateral stalk subunit P1)
- EZR (ezrin)
- ATAD2 (ATPase family AAA domain containing 2)
- ARL5B (ARF like GTPase 5B)
- ARL15 (ARF like GTPase 15)
- VCL (vinculin)
- ANK3 (ankyrin 3)
- ELF3 (E74 like ETS transcription factor 3)
- CCSER1 (coiled-coil serine rich protein 1)
- RPL27A (ribosomal protein L27a)
- AP2B1 (adaptor related protein complex 2 subunit beta 1)
- FAF1 (Fas associated factor 1)
- CALM2 (calmodulin 2)
- TJP1 (tight junction protein 1)
- LATS2 (large tumor suppressor kinase 2)
- ROCK2 (Rho associated coiled-coil containing protein kinase 2)
- ADAM10 (ADAM metallopeptidase domain 10)
- BPTF (bromodomain PHD finger transcription factor)
- NUFIP2 (nuclear FMR1 interacting protein 2)
- TAF2 (TATA-box binding protein associated factor 2)
- RPL21 (ribosomal protein L21)
- VPS13B (vacuolar protein sorting 13 homolog B)
- PLAUR (plasminogen activator, urokinase receptor)
- ZFR (zinc finger RNA binding protein)
- MTAP (methylthioadenosine phosphorylase)
- RERE (arginine-glutamic acid dipeptide repeats)
- PELI1 (pellino E3 ubiquitin protein ligase 1)
- HNRNPA2B1 (heterogeneous nuclear ribonucleoprotein A2/B1)
- HERC1 (HECT and RLD domain containing E3 ubiquitin protein ligase family member 1)
- RPL19 (ribosomal protein L19)
- GPRC5A (G protein-coupled receptor class C group 5 member A)
- ATP2A2 (ATPase sarcoplasmic/endoplasmic reticulum Ca2+ transporting 2)
- PAN3 (poly(A) specific ribonuclease subunit PAN3)
- ACTR2 (actin related protein 2)
- RPL23 (ribosomal protein L23)
- IPO7 (importin 7)
- TMEM123 (transmembrane protein 123)
- EIF3H (eukaryotic translation initiation factor 3 subunit H)
- NBEAL1 (neurobeachin like 1)
- STK4 (serine/threonine kinase 4)
- RPL4 (ribosomal protein L4)
- SRPK2 (SRSF protein kinase 2)
- MBNL2 (muscleblind like splicing regulator 2)
- XPO1 (exportin 1)
- N4BP2L2 (NEDD4 binding protein 2 like 2)
- ZNF609 (zinc finger protein 609)
- SEPTIN7 (septin 7)
- CSNK1A1 (casein kinase 1 alpha 1)
- ANKRD17 (ankyrin repeat domain 17)
- GOLT1B (golgi transport 1B)

Gene list: Methyl aminolevulinate (hydrochloride)_HT-29
Methyl aminolevulinate (hydrochloride) perturbation in HT-29 cell line (Tahoe Therapeutics)
